Study Macrophage Subsets Skin GSE114526 1
Mus musculus, Enrichr library RNAseq Automatic GEO Signatures Mouse

Study: GSE114526
Set type: genes differentially expressed between conditions of a GEO RNA-seq study

Up-regulated or higher (250):
Atp6v0d1, Arhgdib, Nemp1, GM17535, GM21967, Pycr1, Vat1, Thrsp, Six2, Pld4, Stxbp6, Uap1l1, Ccl4, Lilrb4b, Gm4332, Gm4518, Lsp1, Hexa, Ighm, Adgrl3, Ccl9, Ptafr, Samd8, St6galnac4, Lat2, Slc7a8,
Cd14, Marcksl1, GM9985, Ninj1, Lacc1, Gstp-ps, GM10722, Gm15427, Adam19, Mtrnr2l7, Csrnp1, Csf1r, Cd33, Rpl15-ps3, Epha5, Lpxn, Cd300c2, Tnip3, Rab7, Slamf9, Rilpl2, Fcrl2, Gm11512, Alox5, Plekho2,
Prcp, Npc2, Tmem106a, Hmga1, GM21738, H2-D1, GM10801, Capg, Gm10221, Fem1c, Erdr1x, Atp6ap1, Slc60a2c, Sfxn3, Rragc, Tpp1, Maml3, Gm4149, RP24-502D8.3, Lair1, Itgam, Slc35f6, Phex, AC182748.3, Sh3bgrl3,
Laptm5, Gm2a, Man2b1, Mbtps2, Ncf1, Gusb, Atp6v0c, Cybb, Slc25a28, Gm12918, Fcgr3, Dlx6, mt-Co1, Ucp2, Gpr65, Tenm1, Slc11a1, Sh3bp5, Gm11346, Gpr137b, Shld1, Cers2, Ap2m1, Rhog, Slc29a3,
Tnfsf12, RP23-154H18.2, Gm10443, Cxcl3, Atp6-ps, Mrgpre, GM10715, Blvrb, Gm13517, Cog7, Havcr2, Kcnn4, Fhip2b, Tpt1-ps3, H2-DMb1, Rps16-ps2, Gm10780, Cxcl16, Iqsec3, Arrb2, Fxyd5, Il21r, Htr1b, Bcl2l11, Gm9843,
Cacna2d4, GM10719, Trex1, RP24-156K15.2, Kctd6, Tlr1, Atp6v1c1, Metrnl, Sdc3, Pate9, Tcirg1, G530012D18Rik, Cyba, Rimbp2, Vamp8, Hexb, Serpina10, Agpat4, Cyrib, Gm28437, H2-DMa, Zfp37, Clec12a, Anxa5, Fth1-ps,
Atp6v0b, Suclg2, Grip2, 1700128F08Rik, Pitpna, Abracl, Asah1, Tbc1d2b, Slfn2, GM10718, Hpgd, Ms4a7, C1qc, Ttyh3, Fnbp1, Pacs2, Cfh, Unc5c, Gm9006, P2ry6, Pdpn, Lgmn, Stab1, Fth1, Pirb,
Hmox1, Slc38a7, Gabre, Rac2, Tbxas1, Fcer1g, Cxcl2, Frrs1, Siglech, Mdfic, GM10717, Dtnbp1, Il10, Ndufb2, GM10720, Emp3, Etv3, Rab8b, Syk, Arl4c, Pdcd5-ps, Map2k3, Gpr37, Pid1, Arf3,
GM11168, Peds1, Id2, Rpl17-ps9, Lrp1, Basp1, Pik3r5, Cfap68, Coro1c, Selplg, Irf5, Vav1, Slc43a2, GM10721, Tmem120a, Oasl1, Cd68, Slc15a3, Plek, Ms4a14, Tnf, Rgs10, Gns, Tmem37, GM10800,
Cd83, Blnk, Zfp263, Cd180, Atp6v1d, Ly86, Sh3pxd2b, Prkcd, Prkcb, Nlrp3, Unc93b1, Irf4, C5ar1, Spi1, Rab7b, Gm10163, Zyx, Pip5k1c, Megf11, Blcap, Rbpj, Yipf3, Kcnq2, Gm11425

Down-regulated or lower (250):
4921509O09Rik, Abcb1a, Abi3bp, Ablim1, AC152063.15, Acan, Acta2, Adamts1, Adamts9, Adgra3, AI593442, Akap11, Amotl2, Amt, Apbb2, Arhgap35, Arhgef17, Arhgef25, Arid5b, Armcx2, Atf3, Atf4, Bmp2, Bmp5, Bmpr2,
C1qtnf5, Cald1, Cavin1, Cavin3, Ccn2, Ccnd2, Cd59a, Cdc42ep3, Cdh5, Cebpd, Chchd2, Chi3l1, Ckap4, Clasp2, Clec11a, Clu, Cnmd, Col11a1, Col11a2, Col16a1, Col27a1, Col2a1, Col5a1, Col5a2, Col6a1,
Col6a3, Col8a1, Col8a2, Col9a1, Col9a2, Col9a3, Crim1, Crispld1, Crtap, Cryab, Csnk2a1, Csrp1, Cyb561, Cytl1, Daam2, Dab2ip, Dcaf6, Ddr2, Ddx3y, Dido1, Dlc1, Dpt, Dst, Dstn, Ebf1,
Ecm2, Ecrg4, Efna5, Egr1, Eln, Emilin1, Epas1, Eps8l2, Erg, Esam, Ets1, Fabp4, Fam114a1, Fam13c, Fbn1, Fbn2, Fermt2, Fjx1, Flt1, Fmod, Foxc1, Fstl1, Fstl3, Fzd8, Galnt16,
Gbp2, Gm21292, Gm28270, Gm2830, Gm28328, Gm28330, Gm28506, Gm7993, Gm8797, Gnas, Golim4, Gsn, Gstp1, Gstt1, Hbegf, Heg1, Hspb1, Hspb8, Ifi47, Ifitm3, Igfbp7, Igsf3, Il6, Il6st, Irx2,
Irx5, Itpr1, Itpr3, Kank1, Kctd15, Lama5, LHFP, Lif, Lmo4, Loxl2, Ltbp3, Ly6a, Ly6c1, Mageh1, Mall, Map1b, Mast4, Mdk, Mecom, Medag, Meltf, Mfge8, Micos10, Mmrn2, Mrgprf,
Mt1, Mt2, Mustn1, Myl6, Mylk, Myo1d, Myoc, Nckap1, Nedd9, Nfatc2, Nfib, Npr2, Osmr, Pakap, Pam, Pamr1, Pbxip1, Pdlim7, Pdzd2, Pdzd7, Penk, Pitpnm3, Plagl1, Plxna4, Ppme1,
Prdm16, Prickle2, Prmt5, Prnp, Prrx1, Prrx2, Prss23, Cap1, Ptpn12, Ptprb, Ptprg, Rarres2, Rasl11a, Rasl11b, Rgs5, Ripor2, Rnd1, Rpl13, Rpl23a-ps3, Rpl27a, Rpl37, Rpl5, Rps13, Rps20, Rps27rt,
Rps6, Sap18, Scara3, Setbp1, Sgms2, Shroom4, Slc12a2, Slc1a4, Slc41a1, Slc66a2, Sly, Smg1, Smoc1, Smoc2, Smtn, Snorc, Sobp, Sox6, Sox9, Sparcl1, Speg, Spry2, Ssh1, Sult5a1, Susd5,
Tafa5, Tagln, Tcf7l2, Thg1l, Tinagl1, Tm4sf1, Tmem252, Tmem98, Tnfrsf11b, Tpm1, Trabd2b, Trim47, Tsc22d1, Tsku, Tspan9, Tubb4b, Uap1, Uqcrq, Usp34, Vcl, Wdr89, Wif1, Wwtr1, Yap1, Zeb1
